Gene set: BRD-K42478751
Species: Homo sapiens
Database: Harmonizome dataset LINCS L1000 CMAP Chemical Perturbation Consensus Signatures
Set type: small molecule perturbation
Association: gene-small molecule associations by differential expression of gene following small molecule perturbation
Measurement: gene expression by L1000 assay

Increased expression (43):
- PSME1 (proteasome activator subunit 1)
- PROZ (protein Z, vitamin K dependent plasma glycoprotein)
- CDH3 (cadherin 3)
- C2orf72 (chromosome 2 open reading frame 72)
- OR12D3 (olfactory receptor family 12 subfamily D member 3)
- ARPC2 (actin related protein 2/3 complex subunit 2)
- DUSP3 (dual specificity phosphatase 3)
- ETS1 (ETS proto-oncogene 1, transcription factor)
- AHSG (alpha 2-HS glycoprotein)
- MST1 (macrophage stimulating 1)
- SAA4 (serum amyloid A4, constitutive)
- MYOZ3 (myozenin 3)
- PKDREJ (polycystin family receptor for egg jelly)
- MAFF (MAF bZIP transcription factor F)
- SERPINA7 (serpin family A member 7)
- INPP5B (inositol polyphosphate-5-phosphatase B)
- ST3GAL6 (ST3 beta-galactoside alpha-2,3-sialyltransferase 6)
- APOA2 (apolipoprotein A2)
- PCDH12 (protocadherin 12)
- STAT5A (signal transducer and activator of transcription 5A)
- APOC2 (apolipoprotein C2)
- POU4F2 (POU class 4 homeobox 2)
- ZBTB10 (zinc finger and BTB domain containing 10)
- IQGAP2 (IQ motif containing GTPase activating protein 2)
- APOB (apolipoprotein B)
- HPGD (15-hydroxyprostaglandin dehydrogenase)
- GPC3 (glypican 3)
- DHRS7 (dehydrogenase/reductase 7)
- PEG3 (paternally expressed 3)
- AFP (alpha fetoprotein)
- CD28 (CD28 molecule)
- ADAM23 (ADAM metallopeptidase domain 23)
- TMPRSS5 (transmembrane serine protease 5)
- MT4 (metallothionein 4)
- ESR1 (estrogen receptor 1)
- ITIH2 (inter-alpha-trypsin inhibitor heavy chain 2)
- FBLN2 (fibulin 2)
- F2 (coagulation factor II, thrombin)
- CRABP1 (cellular retinoic acid binding protein 1)
- REV3L (REV3 like, DNA directed polymerase zeta catalytic subunit)
- CPQ (carboxypeptidase Q)
- DENND4A (DENN domain containing 4A)
- NR0B2 (nuclear receptor subfamily 0 group B member 2)

Decreased expression (35):
- MAP7 (microtubule associated protein 7)
- PIK3CA (phosphatidylinositol-4,5-bisphosphate 3-kinase catalytic subunit alpha)
- CHN1 (chimerin 1)
- RGR (retinal G protein coupled receptor)
- GRB7 (growth factor receptor bound protein 7)
- IL4 (interleukin 4)
- KCNV1 (potassium voltage-gated channel modifier subfamily V member 1)
- TBL1XR1 (TBL1X/Y related 1)
- GABRB3 (gamma-aminobutyric acid type A receptor subunit beta3)
- TPPP (tubulin polymerization promoting protein)
- THEMIS2 (thymocyte selection associated family member 2)
- SPOCK3 (SPARC (osteonectin), cwcv and kazal like domains proteoglycan 3)
- CNGB1 (cyclic nucleotide gated channel subunit beta 1)
- PPFIA2 (PPFI scaffold protein A2)
- EPHA7 (EPH receptor A7)
- KIF23 (kinesin family member 23)
- MAPRE3 (microtubule associated protein RP/EB family member 3)
- MOK (MOK protein kinase)
- ADAM3A (ADAM metallopeptidase domain 3A (pseudogene))
- SGCA (sarcoglycan alpha)
- SSX2IP (SSX family member 2 interacting protein)
- IL13RA1 (interleukin 13 receptor subunit alpha 1)
- IL3 (interleukin 3)
- POU6F2 (POU class 6 homeobox 2)
- PRMT8 (protein arginine methyltransferase 8)
- KANSL1L (KAT8 regulatory NSL complex subunit 1 like)
- CSGALNACT1 (chondroitin sulfate N-acetylgalactosaminyltransferase 1)
- IQCE (IQ motif containing E)
- ITPR2 (inositol 1,4,5-trisphosphate receptor type 2)
- KIDINS220 (kinase D interacting substrate 220)
- SH2D3A (SH2 domain containing 3A)
- FOXP3 (forkhead box P3)
- IL17A (interleukin 17A)
- KHDRBS2 (KH RNA binding domain containing, signal transduction associated 2)
- ANTXR1 (ANTXR cell adhesion molecule 1)
